# LJP005 BT20 24H-trametinib-10

Organism: Homo sapiens
Source: Enrichr library LINCS L1000 Chem Pert
Set type: genes differentially expressed after treatment with a drug or compound
Resource: https://clue.io/

Up-regulated or higher (33):
DACH1, CSTA, H2BC5, CLU, ELF3, CFB, DHCR24, C2CD2, TMT1A, VGLL1, STXBP2, H1-2, SULT1A1, ADGRG2, BST2, TWF2, S100P, PTGS2, MVP, HMOX1, BPIFA1, TXNIP, HMGCS1, H2AC6, FADS1,
LCN2, ABHD4, EPHX1, KRT4, RAB31, CYP4B1, FADS2, MSMB

Down-regulated or lower (38):
AREG, ARL4C, BTG3, CAV1, CCN1, CCND1, CD44, CD81, CHERP, COL5A1, CTNNAL1, DTL, DUSP2, EIF4A1, FABP5, GBP1, GNG12, ITGB5, KLF10, MAFF, MCM3, MCM4, MMP12, MYBL1, NDP,
NOP16, PFKP, PHLDA2, PNP, SFRP1, SFRP4, SGCB, SLC43A3, SMAD3, SPRED2, SPRY2, SRM, TPM1
